# BRD-K36354764_-666_HA1E_6.0_h_10.0_um

Organism: Homo sapiens
Source: Harmonizome dataset LINCS L1000 CMAP Signatures of Differentially Expressed Genes for Small Molecules
Set type: small molecule perturbation
Association: gene-small molecule associations by differential expression of gene following small molecule perturbation
Measurement: gene expression by L1000 assay

Increased expression (67):
1060P11.3, AARS1, ABCC1, ALDH2, ARHGEF2, ASNS, ATF4, BAG3, CBS, CCND2, CEBPB, CHAC1, CHI3L1, CHIC2, DDIT3, DDIT4, DNAJB1, DNAJB2, G6PD, GALNT6, GCLM, GULP1, HERPUD1, HK2, HMOX1,
HSP90AB1, HSPA1A, HSPA6, HSPH1, KLK5, LDOC1, MBOAT7, MLLT11, MLPH, MT1F, MTHFD2, NELL2, NRCAM, NUPR1, OSBPL10, PCK2, PDGFRA, PEA15, PELI1, PHGDH, PMAIP1, PNKP, PPARD, SCG5, SCGB2A1,
SERPINA1, SLC2A3, SLC38A1, SLC5A3, SLC7A11, SLC7A7, SLCO4A1, SPINT2, STC2, STX1A, TNNT1, TPD52L1, TXNRD1, VEGFA, WARS1, XBP1, ZNF91

Decreased expression (36):
RRAGD HES1 USP22 CDC20 TNS1 CCND1 SYNCRIP KRT4 PFKL LYPLA1 S100A8 MATN2 DHRS2 MARCKS HOXA5 ISG15 HMGCS1 MSH6 CXCL8 ANXA6 FABP7 PDE4B CEACAM5 GTPBP8 JPT1
NFKBIA HOXA10 CCNE2 FABP5 CYTL1 MGP HOXC6 KRT13 CYTH1 CD59 AKAP12
